Organism: Homo sapiens
Source: Harmonizome dataset Carcinogenome Chemical Perturbation Carcinogenicity Signatures
Set type: small molecule perturbation
Association: gene-small molecule perturbation associations by differential expression of gene following small molecule perturbation
Measurement: gene expression by L1000 assay

Increased expression (1000):
CDPF1, POLD4, ABHD4, TIMP2, LRP10, P4HA2, INPP1, BLCAP, DDB2, LCN2, CCDC92, IGFBP3, MICALL1, PRKCQ, ABCC5, CNPY3, GPC1, H2BC21, MVP, H2BC12, CPSF4, MCOLN1, INTS3, ATP6V0B, LOXL1,
CEBPZ, EGR1, SLC29A3, ABCB6, TERF2IP, MINDY1, NPDC1, DUSP14, CTSL, ANO10, PRKCD, FOSL1, ADGRG1, GRWD1, GPER1, KIFBP, ZNF79, PIK3IP1, GNAI1, UBQLN2, BACE2, TWF2, YPEL5, KHDC4, UFM1,
FOS, XPC, PHLDA3, STX4, PLK3, MAN2B1, IL4R, FOXJ3, TOR1A, TOMM34, TREM2, IER3, ATP1B1, GALE, UBE2Q1, LRPAP1, SMAD3, GDI1, FOXO4, GABRE, DHRS7, RBM15B, GLRX, H1-2, VPS28,
TRIB1, DYRK3, CDH22, DFFA, ABCG1, EPAS1, COL4A6, TMEM59, TACR2, DUSP6, ITFG1, NIT1, FAM50A, ZNF557, COG7, SESN1, PBXIP1, GPR87, GADD45A, BECN1, HECTD3, COG4, RALB, KDM3A, MAP7D1,
TP53I3, DNASE1L1, BTG2, GPN2, MNT, KLHL21, EIF2B5, SLCO3A1, KDM5A, MMP24OS, SHC1, ERCC5, DHDDS, CIRSR, SOCS2, IFNAR1, H2BC9, TICAM1, APH1B, WDR44, TNFSF9, RIPK1, ASCC3, LSR, AKAP8L,
RIC8A, PORCN, ZFHX3, GFOD1, ROM1, SPSB1, ORMDL2, TIGAR, FSTL3, CDIP1, ARHGEF18, GAA, AOPEP, CYTH2, CNPY4, HSD17B14, EGFR, DYNLT3, MBD1, MACO1, H2AC19, SMIM29, HSPB1, KCTD17, ADO,
FUCA1, PTPN6, ABCC10, SLC9A1, E2F2, SKIC2, CTF1, RNF25, STAT1, RPS6KA1, EPS8L2, OSGIN1, NOTCH1, PLA2G15, PIGT, SERINC1, LAMC2, PINK1, SCAND1, ATP6AP1, PGPEP1, IKZF1, ELL2, ACOT9, COL7A1,
DGKA, CASC3, CST8, MOCS3, TUBB6, ATF3, CPM, CHIT1, MKNK1, CYP4F11, ADAMTSL2, NCF2, SNAI2, IRF9, STOM, ADGRF1, DNAJB5, CSNK1G1, SLC10A3, CTTN, OPRD1, ZBTB48, MAMLD1, HSPBAP1, TRIM8,
H2AC6, CALCOCO1, GSDME, LAMB3, SHC2, LOC124900275, BARX1, CPTP, CRY2, RB1CC1, FURIN, DNAJB2, NSUN3, GBA1, SOX2, HSPB6, NGF, PRAF2, ARAP1, TRAPPC14, DUSP11, FASTKD5, BPHL, FIS1, FAM246A,
AMN, SYNPO, UBE2L6, FUT1, PI4K2A, DDR1, SLC27A3, PRRG2, TRNAU1AP, MCCC1, COL17A1, TBX3, HMX1, HOXD11, PSMB10, MOSPD1, KDM5C, TMEM212, SRC, SRD5A2, IDUA, GHR, RUSC2, CFLAR, DUSP3,
YIPF3, PRLH, EOLA1, ZNF75D, ATG9A, CD52, SLC12A6, ETV7, MYLK, INPPL1, F11R, CNPPD1, HCFC2, TSPAN1, ARSA, EDA2R, ZNF394, EHD2, TNFSF12, LOC102724023, TUBG2, MMAB, SUPT5H, PER3, SLAMF8,
GJB5, ZNF195, PIK3R2, EPHA2, GABARAPL1, PTP4A3, ULK1, SUPT6H, TSC1, DYRK1B, FAM3A, HOXD10, TRIM22, PARP8, PHF1, RBM41, PMAIP1, ELAVL3, PNRC1, MAP3K14, USP19, TANC2, SGCB, OXCT2, POLR3C,
HSD17B3, PCDHGA9, MYF5, ZER1, MICAL1, SCRN3, UNC13A, PLCH2, CRMP1, ATOSB, CDC42EP3, CCNL2, ZNF362, ZBED5, CYP11B2, NFATC4, CDKN2A, RPRM, GAS6, FUZ, FLRT3, RPS27L, CRX, PRSS21, DHX58,
HDAC7, TBC1D17, DOK4, CTSD, PTK2B, ABCA1, TBX5, KLHL24, CNOT4, HAND1, GPR45, FAM32A, MAPK13, FHIP2B, FPGS, MTCH1, BDH1, ALDH7A1, ANKRA2, KCNQ1, ZNF335, PTPN1, CLPX, HSF2BP, TCF15,
PIAS3, IQSEC2, PRSS50, NAB2, TGFB1I1, BCL2, BMPR2, SETD1A, EIF4A2, ELF4, DAGLA, COQ8A, DPF1, SMURF1, CAB39, AEN, CCDC57, RALGDS, FDXR, NME8, PTHLH, SERTAD3, RNF113A, LTK, EMC7,
KCNK3, SIL1, RIOK3, ZNF574, TAF1, ID2, CUL7, ZNF446, PSG6, MDM2, CDK5RAP1, BBC3, DSG2, VAMP8, GSTA3, PRKACG, F8A2, MTMR1, GPR153, MUC13, BMP1, SOX15, H2BC4, ITPKC, HSPB3,
MMP28, LAMA5, TCP11L1, EDN2, UBE2A, ANGPTL4, PTPRS, UNC45A, ABCC1, PARP6, CLTCL1, MAD2L1BP, SPATA20, TOE1, IDH3G, ACTL8, SSR4, DRD1, SIX2, NOL3, MYL5, IPO13, KCNJ5, STBD1, SFTPB,
PNKD, TMEM187, CES1, ANXA8L1, CSNK1G3, RELB, ZNF358, MAF, HOXC13, MYL10, NECAP2, EFNB1, RNF139, EED, OFD1, WNT8B, YY1AP1, MC3R, IRS1, DLGAP4, EFCC1, ARPIN-AP3S2, ICAM5, BAK1, TMBIM1,
THSD1, MAU2, CYP20A1, FGF12, COL4A5, RSF1, CIAO3, SARAF, MAPKAPK2, IL17RA, ITGAV, RRS1, KLF7, TNFAIP8L2-SCNM1, GTF2B, ADGRD2, TEP1, CEMP1, PGF, YJU2B, CHRNA10, ZNF646, VAV1, RASA4, ZNF467,
HSPA1A, CLK3, CCDC71, PPCS, TNFRSF13B, SYDE1, KHDC1L, SETBP1, EDN1, ABCD1, TBXA2R, PLXNA1, UBXN6, ZNF337, MIDEAS, SCGB1A1, FBN2, ARHGAP25, RNF19A, FABP2, MECOM, SSTR3, ZC2HC1A, ADAM30, CXXC4,
GPR162, TOP6BL, SEMA3F, RTL8A, LAP3, DRAP1, EXD3, FRS2, NOTCH4, SLC4A5, TSPYL2, DDX27, CNKSR1, CACNA1C, ATG2A, CTNNAL1, RNF115, ZNF783, CYP27B1, TUFT1, ZDHHC24, RASAL2, SNRNP70, ZMAT3, MED9,
CDK20, TESK1, REM1, CIC, BICRA, SLC4A3, HSPG2, KLHL36, OSBPL2, HSFX2, GNL2, ADH7, WNT10B, NBEA, ACVR2A, IL2RG, VPS11, PSMB8, CCDC134, SYF2, PIK3CA, ARL4D, AHDC1, TRAM1, CYCS,
PSG2, PDLIM7, CLIP4, BTG3, BORCS6, SMAD9, DCSTAMP, CPLANE2, NGB, GBX1, SYNPO2, CSRNP2, DLX6, PER1, WNT4, DNAH2, PHF21A, MAPRE3, TBX6, ERCC6, STN1, IKBKG, TGM4, CES2, TP63,
RRAGA, CSDC2, KRTAP5-3, RAP1B, BRD9, IQCC, S100A13, PAOX, H2BC14, ROBO4, WIZ, TNK2, PALLD, LOC127933115, FAM110D, TBC1D2, ZBTB40, FBRS, APBB1, ARL17B, DECR1, FOXE1, H2AC7, PLA2G7, MYL6,
GJA8, ONECUT1, SLC35E3, RETREG2, PCDH1, SQSTM1, ACE, GDAP1L1, TRPV5, SCPEP1, BAD, PERP, ZNF219, REG1A, TNS2, REX1BD, MRPL33, FOXD1, PIP5K1C, TENT5A, BPNT2, NXPH3, FLRT2, CCDC90B, DVL1,
ZC3H12A, DERL1, SARM1, SIN3B, GALNS, GNL1, TTC22, ADAM23, PLEC, DUSP10, HSD3B2, APOL2, IDS, RPRD2, TSTD2, CHRNE, RANBP3, OGA, DNALI1, GPRC5D, FBXL12, CLSTN2, P4HTM, THRAP3, EAPP,
IL3, AOX1, MYOG, E4F1, PHF20L1, PSG5, NCDN, PELO, MXD4, AAMDC, UNC93B1, PROCR, BASP1, NKX2-1, SUSD4, LDOC1, LGI2, VCY1B, NR5A1, ZNF629, GPRC5C, PLEKHM2, OSBPL3, TNPO2, CLCN1,
FEV, MTNR1B, TBKBP1, CBX6, MEF2D, TSPAN12, TMEM53, STK10, INPP5K, ZSCAN26, CEP57, CEL, HSPB7, BCKDHA, RALGAPB, AP5Z1, NDRG1, CARD14, BSDC1, DAPP1, CBFA2T2, SFRP5, PNKP, TAF1C, ZNF432,
IZUMO4, VPS9D1, CLCA2, MARCHF2, HCK, LY6H, NRP1, ZNF224, DHRS3, WASHC5, IGFALS, TNFSF15, SAMD14, ORAI3, AHNAK2, EVX1, SH2D4A, MMP10, ASH1L, RAPGEF3, TAF7L, SORBS3, CHIC2, SCN4A, PAGE1,
PRRC2B, SRPK3, DUX4, ZNF35, DOK7, UBFD1, LOC124904942, TMED1, UNC13D, SZT2, HPCAL4, PLEKHG3, LOC122526780, SNAPC2, EMX1, TNFSF14, ELMO3, CCKAR, RRAS, SNIP1, TMEM127, GZMA, B4GALNT1, PIGV, SLC26A4,
ADAMTSL4, MSMB, ANXA11, TBC1D2B, SLC26A1, SEMA3C, CDK9, SEMA6C, SRP14, DCTN2, TENT4A, TGM2, ZNF512B, PDE1B, KDR, SLC12A4, TEAD3, RDH14, CLBA1, ZNF821, CHERP, LRRC41, ELL, HAUS2, PRKAB2,
HOXD9, SP100, TSHZ2, TAOK2, RTL8C, CEACAM6, MZF1, ZNG1A, NT5C, TRAPPC6A, HTR3B, CYP4B1, PGM5, ADNP, GBP2, CASZ1, PADI3, TMEM140, FILIP1L, BUD31, STIMATE, POMT2, CXCR6, CXCR4, FFAR3,
MYBPH, PAX9, MAPK8IP3, ATP6V1H, ZBTB43, ADCY9, BCL2L10, TUT1, AVPI1, ROGDI, NAA60, SAFB2, DDRGK1, GTF2F1, MOGAT3, TRAFD1, UPK2, UBXN7, KCNS3, CORO7-PAM16, GJD2, GHITM, CLIC2, RAMP2, CHD3,
MXI1, PPY, C1QL1, PSG7, DNAAF8, ZNF611, LIN37, GHRH, RABEP2, MISP, OTULINL, LAMTOR2, NCOR2, GADD45B, TNRC6B, GIPC1, MYH9, DUSP7, ARID5A, MBD5, SCD5, ZDHHC18, PTMS, SEC22A, HCFC1R1,
LTC4S, GPR39, FAU, TRIM21, DENND1B, GPR20, CD84, GNB5, NOP10, RNF220, NSDHL, RGCC, MAFF, TSG101, APOBR, TEX14, KDM6B, DMTN, MRC1, SPTBN5, RABGGTA, CD48, RTL10, MEGF8, ACKR3,
RPF1, TINF2, NOX5, PXDC1, CD55, VPS13B, ABCF3, FNDC4, SLC35F6, CELF3, SMIM7, ARSD, MMP2, METTL25B, SEMA3B, FRMD4B, ADRB2, B3GNT3, JAG1, UPK1B, CHKB, FCMR, PCDHA10, ST18, PDCD4,
APOBEC2, POMT1, ZNHIT2, ATG4A, SDF2, EIF4G3, NKRF, SDK2, ALG12, SLC44A4, MBOAT7, TBC1D13, DLL3, ZNF7, NISCH, DAAM2, DUSP28, DENND2D, BCAP31, ERO1B, RUNX3, ENTPD3, LPAR3, PIGG, GMIP,
DNTTIP2, KLHDC2, CRYBA4, UBR4, ZFTRAF1, TFDP2, LMAN1L, KDM6A, INKA2, AUP1, BTG1, CROT, CST2, FAM110B, RB1, PACSIN1, LTBP4, SH2D3A, MUTYH, TRPC7, CYP2A13, HPS6, TGFB1, SUGCT, ZNF510,
STAT6, ALX3, FASLG, KISS1, DNAH3, KIDINS220, WNT2B, IL1RAPL2, SMUG1, ZNF688, LDB2, DMPK, PDE4C, PRSS22, BAHD1, CYP17A1, LMTK2, TRIM62, TCP11, SPAM1, HOXB3, MGRN1, H1-1, CPLX3, TMUB2,
ELP3, ADRA2B, ATP6V0E1, TMEM115, GABRA3, TNFAIP8, GNAT1, REEP2, JAG2, SUGP1, MTERF3, ACVRL1, RGPD1, SYNGR3, ZNF768, STYK1, CRYGB, CARD10, ZSWIM8, MALT1, SNPH, DOC2B, HUNK, WBP4, UQCR11

Decreased expression (577):
PLK1, MELK, PYCR1, CDC20, ETFB, LBR, CDKN1B, IARS2, MYBL2, UBE2C, PSMG1, MYC, CCNA2, SUV39H1, EIF4EBP1, RPIA, LSM6, TOP2A, POLE2, ZW10, BIRC5, STMN1, AURKB, TCTN1, PCBD1,
PCK2, SLC5A6, B4GAT1, HAT1, PGM1, FGFR4, PCCB, CHEK1, HMGA2, PXMP2, HMGCS1, ENOPH1, RPS4Y1, PYGL, ICAM3, CDK1, NUP85, CCNB2, NT5DC2, G3BP1, SLC7A5, TCERG1, PCNA, PHGDH, USP6NL,
FOXM1, TMEM97, CHEK2, PAICS, TPX2, CCNB1, POLR1A, GINS2, FDFT1, KIF4A, MAD2L1, KIF15, ASF1B, KIF11, YKT6, LMNB1, MCM10, PSRC1, CENPA, KIF14, NCAPG2, MIS18A, ASPM, RFC2, DLGAP5,
DCK, PAFAH1B3, UNG, MCM3, CDK4, ALDOC, CDKN3, NUP93, HMGCR, PSAT1, CHAF1B, TMEM109, ZNF83, AARS1, CDCA3, TTK, POLR2I, GCSH, TIMM9, HMMR, UGDH, RFC3, CDC6, BLMH, AZGP1,
TIMELESS, MCM5, ERO1A, MTHFD2, PECR, MSH6, NEK2, NCAPH, CLIC4, C2CD5, OIP5, CDT1, TLCD3A, DHFR, C5, EPB41L2, TK1, MCM6, COPS7A, SPC25, RFC5, HACD3, PLK4, HADH, PBK,
FBXO5, AKR7A2, HMGB2, CDC25B, EPRS1, MTHFD1, LDHD, DNM1L, FEN1, FZD7, PARPBP, TATDN2, NUP37, NCK2, MTFR1, TROAP, ABCE1, LOC124907782, DONSON, SKA1, HEATR1, FABP5, NCAPD3, PLEKHJ1, DTL,
PRC1, DCXR, KIF18B, UBE2S, UXT, GINS1, SHMT2, MPZL1, SNRPA, PSMA3, VRK1, PFAS, PKIG, TRAPPC3, TBC1D10C, DBF4, SEPHS1, POLK, ERCC6L, NUCKS1, DSCC1, BUB1B, MPHOSPH9, SLC37A4, ALG6,
DAG1, RACGAP1, CENPU, NUP133, PLCB3, FIRRM, POLA2, ATAD2, EXOSC9, PTTG1, DEK, NFYB, SCCPDH, GMDS, GAR1, CDC7, NEIL3, GGCT, KIFC1, TEAD4, DEPDC1, LSM5, SHMT1, MRPL39, MAGOHB,
S100B, FANCI, AACS, PSIP1, PARP1, TEDC2, MRPL12, NRIP1, TACC3, HNRNPA2B1, NEK4, HS2ST1, BRCA1, ZWINT, TMPO, MCM7, NPM3, GLDC, POLE, CEP55, TIPIN, MCM4, AXIN1, PTGES3, WASF3,
USP1, PIMREG, PROS1, CRTAP, STUB1, POLD1, SNRPF, CD320, SHCBP1, CNDP2, TRMT5, PDSS1, MOCS2, CDK2, KIF18A, DTYMK, PGRMC1, WDR18, ECT2, CAMKK2, NENF, FANCG, TNFAIP6, AP1AR, RBM14-RBM4,
UCHL5, CDCA8, IFRD2, BUB1, NDC1, SOAT2, PUS1, ENAH, RFC4, PSME1, AK4, SAP30, GTSE1, LSM2, STOML2, MCMBP, WDHD1, SMARCD2, NHP2, NUDT1, NUP62, HACD2, BORA, GFUS, CASP8AP2,
GPHN, RUVBL1, GEMIN2, PDS5A, GAS7, TRIB3, HDAC2, ABCD3, DCP2, DHTKD1, EXO1, KPNA2, RECK, PEBP1, POP5, MRPL42, TFDP1, MSH2, LOC102724560, NASP, POLR1G, ITGAE, NAT10, LSM3, EIF2D,
CKS1B, SPDL1, RNFT2, SRSF2, ATP5MC1, XRCC6, SNX10, ARHGAP11A, DNMT1, TMX1, H2AX, CCT6A, PLCXD1, TXNDC5, RANGRF, ISOC1, TMED10, GSTM5, GPS1, SEH1L, ANAPC1, SNRPD3, AGMAT, PLPBP, EMC9,
QSER1, PUS7, FBL, U2SURP, PDIA5, SLC25A13, DNMT3B, PACSIN2, ASPSCR1, LAGE3, NUDT21, ANGPTL8, TRIP13, MCUR1, VGLL4, TMA16, PSPH, SELL, SLC35F2, POLA1, DHRS11, TUBG1, R3HDM2, UQCRC1, REEP5,
RIOX2, RHOT1, PADI2, ERH, BLTP3B, EXTL2, LYRM4, CENPX, HELLS, BLM, HAUS6, PRMT1, XPNPEP1, SNX5, SELE, CENPN, XPOT, VASH2, NCAPD2, CASP3, CARHSP1, ANP32E, FYN, SLC25A40, TXLNG,
MARCKSL1, INHBE, ANKRD10, CHI3L2, ARHGAP19, RMI1, MRPS17, SLC25A10, GTPBP8, AURKA, GNE, SP3, DCTD, HEATR3, GARRE1, ADD3, CHAF1A, DUT, SUZ12, SKIC8, UBR7, ADSS2, ASRGL1, ABL1, SPDEF,
NDC80, TRAP1, PRUNE1, DDHD2, PAXIP1, UBE2N, LRRC20, WRAP53, CBX3, TDP1, HNRNPA3, HJURP, LYSET, MRS2, HSPD1, EIF4E, MYL9, S100A12, ITIH2, RAD51AP1, SLC27A5, SDAD1, DHCR7, MRPL16, ST6GALNAC2,
H2AZ1, TRAK2, LARS1, APIP, PPP1CC, MKI67, SSBP1, RTN3, METRN, SERPINA6, MRPS7, ACSL1, DHX29, HMGN1, THYN1, MYH10, LARP1, CHRNA5, ASNS, SERPIND1, CPNE3, CPOX, NUCB2, POLR3G, BCL7B,
KNTC1, ELOVL2, SMARCC1, HMCES, NUS1, MLEC, MEX3D, DDX3Y, PPEF1, RRM2, THG1L, VCAN, DCPS, DLAT, RLIG1, OAT, MAP3K4, PPM1H, IDE, RRP15, TAF15, DNA2, ABT1, RFWD3, USO1,
GCH1, SLC6A1, PLSCR4, HMGN2, QTRT2, RTRAF, EZH2, BRD7, FKBP3, DYNLL1, HDAC6, TM9SF3, PUM3, ANAPC5, GART, CCT8, WDR82, CENPM, MBL2, POLD2, SRSF3, CNOT7, PHYH, PDE4B, POP7,
KANK1, CDC45, ELP5, SCGB2A2, SRSF1, ACTR6, IGF2BP2, MRPL19, ACYP1, NFIL3, RPP30, EPHA1, ENO1, PPID, RRM1, KIF22, YES1, MLLT10, ANKRD28, DAZAP1, RPN1, APPL1, PSMC6, NID2, NMI,
ELAVL1, MSMO1, EGF, TOP2B, EEF2KMT, EML4, GPN3, CENPS-CORT, CADPS2, PPIP5K2, ZWILCH, USP13, GSTM2, RAN, XPO1, MAP3K8, NIPSNAP1, LARS2, KTN1, ANXA7, ELF5, WDR76, UTP20, ICMT, ATP6V1D,
PWP1, UBA2, MYO5C, TMEM165, KDELR2, PHB2, GLRB, ERBB3, GMCL1, PUM2, FRAT2, TRIM28, CSE1L, CNIH1, MCUB, CEP83, RAB15, UBA6, GLB1L2, PTP4A2, LOC102724594, PDK3, INCENP, CENPF, AGO1,
SSRP1, CHPT1

Gene set: CRCGN013_HEPG2_24H:C24
mitoxantrone 0.63 um perturbation at 24 h in HEPG2 (Carcinogenome)
